# AOC2

Organism: Homo sapiens
Source: CM4AI KOLF21J CRISPRi Gene Perturbation Atlas, Harmonizome

Up-regulated genes (220):
ZAR1L, OR52N2, B4GALNT1, SOX1, LOC124903372, TEP1, PRPH, KLF2, SH3TC1, ISG20, SLC28A2, KIAA1549L, FPR2, LMX1B, CCL27, CAPS, DCST1, SHCBP1L, CSDC2, FOXN4, CATSPER1, RNPC3, AMHR2, ADGRG7, GJB5,
PDC, OR2A5, OTUD6A, LRRD1, PUS3, MGAT2, PDZD9, ALS2CL, MSL1, PCDHB11, TSPO2, RAX2, MMP10, DIRAS2, NEUROD2, FCER2, RLF, SFTPB, LAMB4, PTPRD, CA5A, NRXN1, SQOR, GLOD5, CLEC1A,
HTR2A, ARHGAP1, MAB21L2, IRAG2, DSG1, GNAT2, SIX2, BSND, SRPK2, KBTBD13, SPMIP7, RBBP8NL, SLIRP, S100B, HAUS1, NMI, NMT2, IL37, NTRK2, C2CD4B, LY6S, SHISA7, DMRTC1, MLC1, TBC1D26,
SLFN12L, TAP1, OR13C3, STX11, PRR22, DSG3, MST1, C19orf18, HSPA1L, SLITRK1, ZBED6, RHOG, DDA1, CRYGA, PTH1R, CYP2C9, GPR179, DPRX, GRAP2, CKM, PLA2G2F, FITM1, ASAH2, NPIPB8, DNAJB13,
PBXIP1, FAM43B, PSG8, LY6H, AKNAD1, GPR150, EGFL6, SLX1A, SMPD1, CCDC13, CHI3L1, DCT, EBLN1, RNF224, MEP1A, C3orf80, ESYT2, LRRC56, SH2D6, MAP7, SPINK9, TCEANC2, TBX3, SLC6A17, ZNF250,
ANKRD35, ZNF541, ADRB1, LSM7, UCN, GADL1, CEBPA, ZXDB, CST11, GINM1, TECRL, PCDHGB1, TP63, CCDC22, IKZF4, OR9Q1, CAMKK1, CTF1, GC, PTGER2, LIX1, DOK3, SERPINA11, HRH1, TNFSF10,
ZNF534, ZNF347, ZACN, KLHL1, NLRP11, MS4A13, C10orf90, AKR7A3, SLC38A11, NME5, RMND1, H2AC11, AGBL5, NARS2, SHISA8, PAK3, VWA7, ADAMTSL5, GPRC5D, TRPV5, DAPL1, LRRC74B, TRIM67, GTF2B, ANKZF1,
PMP2, AWAT2, ATF2, WFIKKN2, CEMP1, IL12RB1, WRN, ANXA9, PVRIG, MS4A15, DDI1, SMIM34, KLHL31, LRIT1, CDH19, ANXA1, CRYGB, DNAAF19, AVPR1B, TVP23B, RPS6KA6, MRPL50, ZGLP1, LCN1, ITIH2,
ERP44, FANK1, PLN, SPMIP1, ISLR2, MYOM2, NEUROD4, TBC1D19, MRC1, USF1, FGF8, SYCP1, PHC1, JAML, IL4R, LRRC1, NOC4L, CNR2, FGF6, NAGA
